Gene set: CPC001 VCAP 24H-purmorphamine-10.0
Species: Homo sapiens
Database: Enrichr library LINCS L1000 Chem Pert
Set type: genes differentially expressed after treatment with a drug or compound
Resource: https://clue.io/

Up-regulated or higher (6):
- ADAMTS2 (ADAM metallopeptidase with thrombospondin type 1 motif 2)
- BABAM2 (BRISC and BRCA1 A complex member 2)
- DNAH3 (dynein axonemal heavy chain 3)
- EID1 (EP300 interacting inhibitor of differentiation 1)
- FMO2 (flavin containing dimethylaniline monoxygenase 2)
- JADE2 (jade family PHD finger 2)

Down-regulated or lower (4):
- APMAP (adipocyte plasma membrane associated protein)
- COPS7B (COP9 signalosome subunit 7B)
- NFKBIE (NFKB inhibitor epsilon)
- NOTCH1 (notch receptor 1)
